Organism: Homo sapiens
Source: Enrichr library LINCS L1000 Chem Pert
Set type: genes differentially expressed after treatment with a drug or compound
Resource: https://clue.io/

Up-regulated or higher (106):
- ZNF83 (zinc finger protein 83)
- PPP6R1 (protein phosphatase 6 regulatory subunit 1)
- ECPAS (Ecm29 proteasome adaptor and scaffold)
- NRG1 (neuregulin 1)
- HFE (homeostatic iron regulator)
- PPIA (peptidylprolyl isomerase A)
- AAK1 (AP2 associated kinase 1)
- DENND5B (DENN domain containing 5B)
- KNG1 (kininogen 1)
- INO80B (INO80 complex subunit B)
- NRL (neural retina leucine zipper)
- ABCB6 (ATP binding cassette subfamily B member 6 (LAN blood group))
- HBB (hemoglobin subunit beta)
- ACOX1 (acyl-CoA oxidase 1)
- GABBR2 (gamma-aminobutyric acid type B receptor subunit 2)
- ARHGDIB (Rho GDP dissociation inhibitor beta)
- CCNF (cyclin F)
- HRH3 (histamine receptor H3)
- VEGFD (vascular endothelial growth factor D)
- PTBP2 (polypyrimidine tract binding protein 2)
- EIF5A (eukaryotic translation initiation factor 5A)
- SOX2 (SRY-box transcription factor 2)
- TAF1D (TATA-box binding protein associated factor, RNA polymerase I subunit D)
- LOXL1 (lysyl oxidase like 1)
- C1D (C1D nuclear receptor corepressor)
- CYBB (cytochrome b-245 beta chain)
- CCDC33 (coiled-coil domain containing 33)
- SYNE2 (spectrin repeat containing nuclear envelope protein 2)
- LGALS8 (galectin 8)
- AGK (acylglycerol kinase)
- CYLD (CYLD lysine 63 deubiquitinase)
- CAV3 (caveolin 3)
- APOBEC3G (apolipoprotein B mRNA editing enzyme catalytic subunit 3G)
- DYNC1LI2 (dynein cytoplasmic 1 light intermediate chain 2)
- ARHGAP33 (Rho GTPase activating protein 33)
- DHRS12 (dehydrogenase/reductase 12)
- PPP1R9A (protein phosphatase 1 regulatory subunit 9A)
- OXA1L (OXA1L mitochondrial inner membrane insertase)
- CBLL1 (Cbl proto-oncogene like 1)
- PPIG (peptidylprolyl isomerase G)
- GPER1 (G protein-coupled estrogen receptor 1)
- HNRNPA3 (heterogeneous nuclear ribonucleoprotein A3)
- KRT10 (keratin 10)
- ANK1 (ankyrin 1)
- DCPS (decapping enzyme, scavenger)
- ARHGEF12 (Rho guanine nucleotide exchange factor 12)
- ZNF787 (zinc finger protein 787)
- ATP2C1 (ATPase secretory pathway Ca2+ transporting 1)
- ANXA7 (annexin A7)
- DPT (dermatopontin)
- GOLGA2 (golgin A2)
- APOE (apolipoprotein E)
- CD4 (CD4 molecule)
- PPFIBP2 (PPFIB scaffold protein 2)
- ZNF821 (zinc finger protein 821)
- JUN (Jun proto-oncogene, AP-1 transcription factor subunit)
- ERBB3 (erb-b2 receptor tyrosine kinase 3)
- PDE4DIP (phosphodiesterase 4D interacting protein)
- COQ8A (coenzyme Q8A)
- CAPN9 (calpain 9)
- H3C3 (H3 clustered histone 3)
- CA14 (carbonic anhydrase 14)
- AAGAB (alpha and gamma adaptin binding protein)
- GREM1 (gremlin 1, DAN family BMP antagonist)
- CCDC40 (coiled-coil domain 40 molecular ruler complex subunit)
- XK (X-linked Kx blood group antigen, Kell and VPS13A binding protein)
- ERG28 (ergosterol biosynthesis 28 homolog)
- DSN1 (DSN1 component of MIS12 kinetochore complex)
- HAVCR1 (hepatitis A virus cellular receptor 1)
- ATP6V0A1 (ATPase H+ transporting V0 subunit a1)
- FAM182B (family with sequence similarity 182 member B)
- CLEC7A (C-type lectin domain containing 7A)
- CEP76 (centrosomal protein 76)
- PRKAR1A (protein kinase cAMP-dependent type I regulatory subunit alpha)
- HS3ST1 (heparan sulfate-glucosamine 3-sulfotransferase 1)
- KDM4A (lysine demethylase 4A)
- DST (dystonin)
- SYT11 (synaptotagmin 11)
- EI24 (EI24 autophagy associated transmembrane protein)
- PTMA (prothymosin alpha)
- HERC5 (HECT and RLD domain containing E3 ubiquitin protein ligase 5)
- MOG (myelin oligodendrocyte glycoprotein)
- GRIN1 (glutamate ionotropic receptor NMDA type subunit 1)
- RETSAT (retinol saturase)
- SKP1 (S-phase kinase associated protein 1)
- ATAD2 (ATPase family AAA domain containing 2)
- PLPBP (pyridoxal phosphate binding protein)
- CAV2 (caveolin 2)
- FUBP1 (far upstream element binding protein 1)
- PYY (peptide YY)
- RELB (RELB proto-oncogene, NF-kB subunit)
- CCT6A (chaperonin containing TCP1 subunit 6A)
- CTSL (cathepsin L)
- COA1 (cytochrome c oxidase assembly factor 1)
- ST8SIA3 (ST8 alpha-N-acetyl-neuraminide alpha-2,8-sialyltransferase 3)
- CAPN10 (calpain 10)
- GNAI2 (G protein subunit alpha i2)
- P2RY13 (purinergic receptor P2Y13)
- IL22RA1 (interleukin 22 receptor subunit alpha 1)
- HK1 (hexokinase 1)
- ABI2 (abl interactor 2)
- CCND1 (cyclin D1)
- FTSJ1 (FtsJ RNA 2'-O-methyltransferase 1)
- MARCKS (myristoylated alanine rich protein kinase C substrate)
- ANK2 (ankyrin 2)
- CRYZ (crystallin zeta)

Down-regulated or lower (75):
- AARS1 (alanyl-tRNA synthetase 1)
- ABHD2 (abhydrolase domain containing 2, acylglycerol lipase)
- ACAA1 (acetyl-CoA acyltransferase 1)
- AGFG2 (ArfGAP with FG repeats 2)
- ALG6 (ALG6 alpha-1,3-glucosyltransferase)
- AOX1 (aldehyde oxidase 1)
- AP1M2 (adaptor related protein complex 1 subunit mu 2)
- ARMH3 (armadillo like helical domain containing 3)
- ASB4 (ankyrin repeat and SOCS box containing 4)
- ATRX (ATRX chromatin remodeler)
- ATXN10 (ataxin 10)
- BCL2 (BCL2 apoptosis regulator)
- BSPRY (B-box and SPRY domain containing)
- BTC (betacellulin)
- C2 (complement C2)
- CCL18 (C-C motif chemokine ligand 18)
- CCL19 (C-C motif chemokine ligand 19)
- CNIH1 (cornichon family member 1)
- COG7 (component of oligomeric golgi complex 7)
- CSRNP2 (cysteine and serine rich nuclear protein 2)
- CSRP2 (cysteine and glycine rich protein 2)
- CYLD (CYLD lysine 63 deubiquitinase)
- DNAJC22 (DnaJ heat shock protein family (Hsp40) member C22)
- DOC2B (double C2 domain beta)
- DPP6 (dipeptidyl peptidase like 6)
- EDA2R (ectodysplasin A2 receptor)
- EED (embryonic ectoderm development)
- EEF1D (eukaryotic translation elongation factor 1 delta)
- EGFL6 (EGF like domain multiple 6)
- ELAVL4 (ELAV like RNA binding protein 4)
- ESS2 (ess-2 spliceosome associated protein)
- EXOSC5 (exosome component 5)
- FNBP1 (formin binding protein 1)
- FOXO1 (forkhead box O1)
- GDF10 (growth differentiation factor 10)
- HLA-B (major histocompatibility complex, class I, B)
- HS3ST1 (heparan sulfate-glucosamine 3-sulfotransferase 1)
- HSP90AB1 (heat shock protein 90 alpha family class B member 1)
- HSPH1 (heat shock protein family H (Hsp110) member 1)
- IDS (iduronate 2-sulfatase)
- IGFBP1 (insulin like growth factor binding protein 1)
- IGHM (immunoglobulin heavy constant mu)
- IL16 (interleukin 16)
- KLHL21 (kelch like family member 21)
- LAMB4 (laminin subunit beta 4)
- LPGAT1 (lysophosphatidylglycerol acyltransferase 1)
- MBNL1 (muscleblind like splicing regulator 1)
- MELK (maternal embryonic leucine zipper kinase)
- MNAT1 (MNAT1 component of CDK activating kinase)
- MYO1F (myosin IF)
- NALF2 (NALCN channel auxiliary factor 2)
- NCK2 (NCK adaptor protein 2)
- NREP (neuronal regeneration related protein)
- NRG1 (neuregulin 1)
- NTRK2 (neurotrophic receptor tyrosine kinase 2)
- OPRM1 (opioid receptor mu 1)
- PHGDH (phosphoglycerate dehydrogenase)
- PIN1 (peptidylprolyl cis/trans isomerase, NIMA-interacting 1)
- PLP1 (proteolipid protein 1)
- PLXNA1 (plexin A1)
- PPWD1 (peptidylprolyl isomerase domain and WD repeat containing 1)
- PRL (prolactin)
- PTK2 (protein tyrosine kinase 2)
- PTPRC (protein tyrosine phosphatase receptor type C)
- QTGAL (queuosine-tRNA galactosyltransferase)
- RBMS1 (RNA binding motif single stranded interacting protein 1)
- RPL18 (ribosomal protein L18)
- RREB1 (ras responsive element binding protein 1)
- SESN1 (sestrin 1)
- SH3BP5 (SH3 domain binding protein 5)
- SOX11 (SRY-box transcription factor 11)
- SSTR3 (somatostatin receptor 3)
- VIPAS39 (VPS33B interacting protein, apical-basolateral polarity regulator, spe-39 homolog)
- ZNF10 (zinc finger protein 10)
- ZNF586 (zinc finger protein 586)

Gene list: CPC006 A673 6H-ku-0063794-10.0
